# Omomyc Blunts Characteristic Myc-Dependent GSE77328 3

Organism: Homo sapiens
Source: Enrichr library RNAseq Automatic GEO Signatures Human
Set type: genes differentially expressed between conditions of a GEO RNA-seq study

Up-regulated or higher (250):
AANAT, AC009060.2, AC068279.3, ACTN2, ADAMTS18, ADAT2, ADGRE2, ADGRF5, ADPRHL1, AGAP12P, AGAP6, ALOXE3, ALS2CL, ANKRD20A5P, ANKS3, ANO9, AP4E1, ARAP2, ARHGAP8, ARRDC2, ARRDC4, ASS1, ATG12, ATP6V0A2, BEGAIN,
BFSP1, BNIP3P4, BRD9, BX004987.1, C10orf88, C19orf44, C1DP1, C3AR1, CA8, CACNG8, CCDC144BP, CCDC144NL, CCNB1IP1, CCT6A3P, CD300LB, CDC14A, CDK20, CDKN2AIP, CEACAM19, CEP95, CFAP57, CH17-53B9.2, CLBA1, CLIC2, CLK1,
COL19A1, COL27A1, COL28A1, COL5A3, CORO7-PAM16, CREBRF, CRY1, CRY2, CSAD, CTRL, CTSF, CXCL8, CXCR6, CYB5D1, CYSLTR1, DCAF4, DEPTOR, DGAT2, DNAH17, DNAJC25, DNAJC27, DNASE1, DZANK1, E2F5, EFL1P1,
EGR4, EIF3FP1, ELAVL4, ERCC6, ERFE, ERO1B, ESM1, FAM157A, FAM241A, FAM27B, FAM27E3, FAN1, FAR2P2, FBXO25, FBXO32, FBXW8, FER1L4, FEZ2, FGF18, FHIT, FRMD3, GAB3, GGT7, GOLGA2P5, GOLGA6L4,
GOLGA8A, GOLGA8B, GP1BB, GPCPD1, GPR83, GPRC5C, GS1-393G12.13, GTF2IP13, GTF2IP20, HCFC2, HERC2P10, HINFP, HLA-DPA1, HSPBAP1, IGFN1, IL12A, INPP5D, ITFG2, KCNH4, KDM7A, KIR3DX1, KLF15, KRT34, LA16C-306E5.2, LGALS8,
LINS1, LPAR2, LRP5L, LRRC37A2, MAP7, MARK1, MAT1A, MCEE, MMP1, MMP13, MMRN2, MORN2, MPP3, MSS51, MST1, MYSM1, NAP1L4P1, NBPF8, NFE2L3, NIPAL1, NKD2, NOM1, NPIPA1, NPIPA5, NPIPA7,
NPIPB15, NPIPB4, NQO2, NR4A3, NT5DC3, NUDT19, NUTM2A, OPRD1, OSER1, OVGP1, PACRGL, PAQR6, PDXDC2P, PGS1, PHKG1, POFUT2, PTGS1, QTRT1, RAB9A, RALGAPA1P1, RAPGEF3, RBM20, RIPPLY2, RNF103, RP11-1280N14.3,
RP11-163O19.8, RP11-206L10.2, RP11-231C14.4, RP11-25D10.2, RP11-544M22.13, RP11-61N20.3, RP11-673C5.1, RP11-727A23.1, RP5-862P8.2, RPA4, RPL23AP87, RRN3P3, RSKR, RSPH10B, RSRP1, SEC31B, SELENOS, SEMA5A, SETD6, SLC16A6, SLC1A6, SLC25A27, SLC25A28, SLC7A5P1, SLFNL1,
SNAPC1, SNRNP27, SOX8, SPICE1, SPRY4, STC2, SULT1A2, SULT1B1, SYT5, TAFA4, TAPT1, TBC1D15, TBC1D3D, TEF, THSD1, TMEM212, TMEM67, TRIML2, TRNT1, TRPV3, TTC19, TTLL3, TUBA8, TYW5, UBE3D,
UBXN8, UCN, UNCX, UVRAG, WASH2P, WASHC1, WDR26, WDSUB1, WNK3, YJU2B, YPEL2, ZCCHC8, ZDHHC11, ZNF195, ZNF197, ZNF202, ZNF215, ZNF23, ZNF37BP, ZNF432, ZNF529, ZNF555, ZNF665, ZNF667, ZNF77

Down-regulated or lower (250):
RPS18, RNF167, MED20, CDC20, ACAA2, BTD, COPS6, EEF1A1, COL12A1, PFDN1, SCN9A, NAXE, SRGAP2, STARD8, SYT12, TMSB10, ABHD4, RPL13A, MYH10, SLC45A1, KCNK12, KLHDC8B, ASAP3, SBSN, SALL2,
NCAPH, TAGLN2, CBX2, GRK6, YWHAH, RPS14, CALB2, FAM43B, ALDOA, RPA1, RABIF, ENAH, TRAM2, CTDSPL, NRXN2, EIF3L, CTD-3214H19.4, TRERF1, ORC1, UBE2L6, JDP2, SSBP3, RPS27, PMS2P1, ENSA,
SLC39A7, IRF2BPL, SPC25, KANK2, EMP3, LIX1L, MRPL49, NCAPD2, TTI2, PCDHB9, ASB9, RPL31, BCL9, ESPL1, XRCC6, RPS3, RPL23, TUBB4A, RPL17, PMS2P4, PALM3, TPX2, MICU1, FGF11, GTF2H2B,
COX6B1, CDCA8, CAMK2N2, HCN4, BTN3A3, SPTBN1, STK32B, RP11-745O10.4, TRIM56, PPP1R14BP3, ZNF385A, RAD54L, KPNA2, SERPINH1, AP2B1, MMACHC, STX5, KHK, WWOX, CDK2, RPS23, EIF1AXP1, HYOU1, DCHS2, RPS29,
CCNB1, CIC, TNS3, NSDHL, SYNJ2BP-COX16, TGFBR3, CDK2AP2, DHCR24, RASA4CP, SPAG5, EDIL3, RPL24, CENPO, DTD1, ZC3HAV1, SEC61B, RPL21, BRPF3, PLCE1, RPL37A, RPL23AP42, ZBTB22, PTMS, F8A3, CHCHD5,
YWHAE, SREBF2, SMARCD1, PYM1, CDK5, PKIB, FDFT1, RPL36A-HNRNPH2, LMNA, CSDC2, PTPA, KIF20A, SLC10A7, ARHGEF35, HDLBP, RPL7A, SV2A, LLNLF-173C4.1, PRKCA, MYD88, HNRNPUL1, WNT7B, PTK2B, CABYR, IPO9,
NCOR1, SLCO3A1, PCDHA6, TUBA1B, DHFR2, PRPSAP1, TIMP3, PCDHB5, RPS6, TBC1D1, MRPS16, ATP5MC2, PIM1, FADS1, C1R, DAG1, RPL38, INSR, LMNB1, KIFC1, INSIG1, RPS15A, AP1S1, ATP5F1A, RPL3,
PABPN1, RPL27, TENM3, TUBB, C1orf74, CNTNAP2, PARK7, ANO1, NME2, RAB32, GSK3B, DHRS4L2, LNP1, GAPDH, CNTNAP1, TARBP2, CPSF1P1, ARPIN, RTN3, GINS2, RAPGEF1, TMEM37, NEFL, FADS2, USP22,
CTCF, E2F2, PIK3R3, DSEL, RP11-1035H13.3, TCF7L1, EIF4B, S100A6, ACAD9, PSRC1, RPS26, RPL27A, CLU, TGFB2, RPL35A, UBE4B, NUCKS1, PPP2R2C, PCBD1, G6PD, FZD1, MAPKAPK2, ZFP36L1, CNN1, CCDC92,
ENO1, GLE1, DCBLD1, HDGF, FOXM1, AUTS2, TBL1X, KPNB1, WASF2, SUV39H1, PKM, RNF26, KLF6, MCAM, SFN, RPLP0P6, TNRC6B, PCDHA9, IRS1, ARID1B, MSRB1, ELP6, ANP32B, GPC4, EEF1G

Study: GSE77328
